Organism: Homo sapiens
Source: ChEA3 benchmark signatures
Content: genes that go down after a single transcription factor is knocked out, knocked down or overexpressed (GEO study)

Genes (195):
CD151 ENO3 RPL10 PTTG1 RPS9 KIF22 ABHD4 TALDO1 RPL18 DDIT4 PRC1 GPX4 RPS27A MPG ARSA RPS8 SCPEP1 UBB RPL35 CRIP2 HIRIP3 EIF3F ATP5MC3 RPS7 EEF1A1
RPL7A RPS21 PRMT1 H2AZ2 UQCC3 RGMA ALDH3A2 TKT RPS18 ATF5 RCN1 RPS15A RPS11 PIGT EIF3C LTBP4 RPL32 RPL37A TSC22D1 UQCRC2 ATP5F1C PTOV1 HNRNPA3 ATP5F1E PRDX2
PAFAH1B3 RPS14 SERINC3 GABARAP RPL3 C12orf57 SAPCD2 MFGE8 RPS17 KCTD15 PCK2 RPS16 RPN2 PHPT1 SPRY1 SLC25A11 GSTM1 PLIN2 CCNB2 PLK1 NAA38 ALDOA TLE6 RACK1 SLC6A9
RPS3 H4C1 DDAH2 RPL39 DDRGK1 GSTM3 ASNS PDZRN3 SPCS2 ACAA2 H2AC15 PDIA3 CNPY2 ETFB TPP1 RPL41 NDUFC2 RPL12 ANTKMT EMC10 NEAT1 H2AJ UQCRQ UAP1L1 HINT1
CD81 VDAC1 ANKRD13B H4C4 RPL13A TSPAN17 NDUFA3 ERCC1 GPNMB H1-5 CP PIMREG RPS13 RPL17 MPND SLPI UQCR10 SELENOS RPS10 HSPA8 TXNDC17 H2AC25 RPL8 H3C4 SERF2
RPL23A CANX DCPS H2AC1 CHAC1 SQSTM1 H4C14 MRPL23 RPL10A TSPAN4 RPS19 RPL36 RPL36A PIGQ HTRA1 SAP30L RALGDS SPARC XRCC1 ZNF496 CCDC85B LZTS2 RPS27 PDGFA EEF2
SERPINH1 TGIF2 NPM1 CENPV SDF2 RPS23 RPL28 ACBD4 CKB TSEN34 RPL26 WBP1 H2AC4 RPS2 LSR RPS26 RPL5 NUPR1 H2AC13 PPIA NACA FBL RPL6 RPL7 TMED9
MPZL1 TRIM28 H4C6 H2AC20 EEF1B2 MGAT4B RPL22L1 CAVIN2 LIG1 NME2 RPA1 RPLP2 RPL38 SEC61G RPL18A GLRX3 RPLP1 RPS5 ARHGEF25 RDM1

Experiment: IRF7 OE HUMAN GSE37828 CREEDSID GENE 1146 DOWN
